Organism: Rattus norvegicus
Source: Enrichr library DrugMatrix
Set type: genes differentially expressed in rat or human cells and tissues after a compound
Resource: https://ntp.niehs.nih.gov/drugmatrix/

Up-regulated or higher (313):
Rpl23 Mrpl17 Sephs2 Cisd1 Dcxr Stard7 Fam98a Rps11 Pfdn1 Mmp2 Rab5if Stt3b Dynll1 Ddx6 Gamt Mrpl41 Sec23b Vps29 Serf2 Acsl4 Decr1 Rps10 Ndufb11 Snw1 Pgcka1
Macrod1 Ran Akr1d1 Cct2 Tmem205 Prdx1 Eif2s1 Wbp2 Atp6v1h Cyp3a18 Gabarap Igfbp2 Atp6v1f Timm17a UGT1A6 Fmo1 Alad Tubb4b Nme2 Ugdh Os9 Higd2a Zfand6 Jade1 G0s2
Clu Lrpprc Rps3a Hnrnpk Ephx1 Rnase4 Azgp1 Pts Kmo Prkd3 Rdh10 Gspt1 Cox14 Fgb Spcs3 Mrps18b Smad5 Hexa Serpind1 Tmem14c Glod5 Atp5mc1 Cdv3l1 Ndufb5 Tceal8
Lgals8 Ddx27 Atp5f1c Mrfap1 Vdac3 Plau Atp6v1c1 Slc38a4 Arg1 Rpl18 Pfkfb1 Nit2 Nit1 Sod1 Dapk1 C1qbp Psma6 Tprg1l Emc3 Abcc2 Tfrc Upb1 Eif2s2 Gstt3 Rpl12
Hnrnpm Btf3 Apcs Ebpl Eif4e2 Pecr Tpsb2 Timm8a1 Ccs Pcbp1 Gys2 Cltc Rnls Slc25a25 Cyb5a Eif3g Papss1 Hmgn1 Cyp7a1 Stbd1 Stard10 Glul Ca3 Eef1g Katnbl1
Nnt Kcna2 Rpl32 Ankrd46 Pnp Rbp1 Tmem126a Shmt2 Hsbp1 Hadh Bkgd Hsd3b7 Itih4 Fkbp11 Copz1 Fh Mtarc2 Gucy1b2 Mtch2 Rps19 Adora3 Icam1 Naxd C4bpb Hprt1
Ubl3 Gstm1 Pole4 Scp2 Ppp1ca C2 Kdelr2 Fetub Pum3 Mrpl11 Txnip Sert1 Rpl29 Rbbp7 Ethe1 Psmd4 Esd Ftcd Luc7l2 Tars1 S100b Urah Plpp2 Apoa5 Cyp3a23-3a1
Shfl Slco1a1 Nme3 Cpne3 Tmed9 Banf1 Atp5pb Apoa2 Cideb Msmo1 Vdac2 Cope Rps5 Rnd2 Btg2 Pigr Ppp4r3a Copb2 Apoa1 Uso1 Tm4sf4 Fmo5 C5h1orf50 Churc1 Cul3
Sar1b Mgat3 Nherf1 RGD1564906 Atf3 Psma4 Ptgr1 Grhpr Atp6v1a Fabp7 Rbm39 Slc2a2 Pxmp2 Ugp2 Chst10 Aldh6a1 Acaa2 Calm2 Wfdc2 Larp7 Timm23 Ufsp2 Pon2 Atp5f1a Ang
Fam91a1 Mrps5 Yipf5 Hspb3 Rpl35a Nsdhl F5 Park7 Trappc13 Tmem176a Cd3d Rpl21 Mat1a Pyroxd2 Rps6 RGD1561181 Bri3 Arf4 Rps17 Rrbp1 Rraga Tacr1 Acly Gsta2 Serpina7
Dctpp1 Lman1 Cldn3 Prelid1 Rpl10a Alas1 F10 S100a16 Lyplal1 Farsb Herpud1 Tgoln2 Tcp1 Cstb Perp Degs1 Rad23b Psmb4 Fos Nfe2l2 Krcc1 Coa5 Nsun2 Ncln Dync1i2
Id2 Tpt1 Serpina3c Pabir1 Atp5po Dnajb9 Cr1l Uqcrh Manf Nupr1 Rps8 Adtrp Cyp2c22 Itpa Ifrd1 A2m Chac1 Fth1 Itih3 Ppp2r1b Cyp2c6 Chmp5 Hsd17b2 Sec11a Bzw1
Cyp2e1 Lage3 Psmc1 Csde1 Adipor2 Cks1b Idi1 Rps20 Eef1b2 Cdh1 Psmd2 Mpnd Anapc5

Down-regulated or lower (287):
Sult1a1, Micos10, Rnf8, As3mt, C4bpa, Gne, Dhtkd1, LOC302085, Apoe, Ndufs7, Nlgn2, Rcl1, Gbe1, Cox7a2l, C3, Prdx4, Pck1, Hadhb, Slco2b1, Tsku, Srd5a1, Acad8, Tmbim6, Kat2b, Ube2l6,
Fcna, Phlda3, Cyp2a2, RGD1565157, Serpina10, Pfdn5, Stat2, Pemt, Acadm, Rnpep, Retsat, Rpl39, Pnrc1, Sod2, Hp, Dohh, St3gal6, Cops9, C1qb, Abcb11, Hspa8, Mpc1, Echs1, Inhbe, Adh1c,
Slc27a2, Selenop, Dlc1, Plac8, Osgin1, Furin, Acsl1, Csrp1, Aspg, Rpl10, Cdh17, Psme1, Nudt4, Sds, Ctss, Kgd4, Ttn, Sult1e1, Rdh16, Smim14, SULT1C1, Arf5, Suclg1, Inpp5d, Rpsa,
Nedd4, Pdia4, Acadl, C1qa, Comt, Pccb, Pbld1, Aldh3a2, Slc22a18, Snap25, Akr1c14, H1f0, Lrpap1, Srsf5, Mif, Vtn, Bmal1, Nedd8, Usp3, Mvk, Cops4, Sypl1, Orm1, Depp1, Canx,
Isca1, Msrb1, Slc25a20, Alb, Cyp1a2, Serpina3n, Lrp1, Pgrmc2, Enpep, Cyp2c11, Cpn1, Cxcl1, Ebp, Havcr1, Htra1, Ldha, Ccdc126, Aox1, Lypla1, Tnfrsf9, Cmbl, Lamp1, Nr1h3, LOC120101643, Clec4f,
Hpn, Diaph1, Slc16a1, Slc38a3, Ugt2b15, Ivd, Gnmt, Ctla2a, Ube2b, Clpx, Ppa1, Stac3, Laptm4b, Acyp1, Eif5, Hspa5, Crym, Map2k5, Abcc6, Ndufa5, Rarres2, Alas2, Clk4, P4hb, Nr1i2,
Gk, Kynu, Sdcbp, Insig2, Acadvl, Cycs, Serping1, Apoc1, Acsl3, Dpyd, Irf7, Dlg1, Ahcy, Fads2, Amacr, Cox7b, Fbxw5, Tst, Uqcc2, Acox1, Ctdsp1, Crmp1, Mbl1, Agpat2, Dnajc15,
Tbca, Dynlt3, Acaa1b, Selenof, Cdc50a, Arap1, Mgst1, Rnf139, Sdhb, Cib2, Tsc22d1, Ubqln1, Cxcl9, Oas1k, Lgals3bp, Pmpca, Bckdhb, Spp2, Pgrmc1, Selenow, Prph, Avpr1a, Cyp2f4, Znrf1, Kdelr1,
Abcb6, Prodh1, Anxa1, Tmem50a, Fcgrt, Nrep, Rbm8a, Sigmar1, Igfbp3, Cd74, Gdi2, Cmc1, Dab2ip, Ephx2, Lipc, Cbs, Cth, Gc, Fads1, Slc19a2, Lyve1, LOC100910973, Arhgef19, Dus1l, Mrpl9,
Gjb1, Slc22a1, Xpo7, Cp, Cdo1, Dio1, Baat, RT1-Da, Lcat, Wbp1l, Carhsp1, Tagln2, Usp18, Ddc, Sult2a1, Ctsc, Echdc2, Cyp4f6, Mrpl28, Hsd17b6, Hmga2, Polg2, Pdia3, Hsd17b10, Isca2,
Pon1, Enpp3, Gck, Pgk1, Tat, Mst1, Pitpnb, Ppcs, HSD3B, Pmvk, Acads, Sparc, Sdf4, Cxcl12, Khk, Psmb10, Lamtor2, Gsta3, Ccl6, Ldhal1, Fmo3, Hao2, Papss2, Fabp1, Creg1,
Mrps23, Cavin3, Swi5, Dnase1l3, Serpina3m, Mcee, Ndufb8, Il1rap, Ppp1r3c, Irf1, Ces1c, Slc22a7

Set: Clarithromycin-476 mg/kg in Water-Rat-Liver-3d
